# CPC006 AGS 6H-ingenol 3, 20-dibenzoate-10.0

Organism: Homo sapiens
Source: Enrichr library LINCS L1000 Chem Pert
Set type: genes differentially expressed after treatment with a drug or compound
Resource: https://clue.io/

Up-regulated or higher (161):
ABCA4, ABCA5, ABCA6, ABI2, ACAA2, ACSBG1, ACTG1, ADAM28, ADH5, AKR1B1, ALDH7A1, ALG12, AMDHD2, ANKRA2, ANKRD6, ANP32A, AP1M2, AQP1, ARHGAP33, ARHGEF12, ARHGEF15, ARHGEF3, ARID5B, ARPC2, ARRB2,
ASIC2, ASMTL, ATG9A, ATP11A, ATP2B1, ATP5F1D, ATXN10, ATXN2L, AURKA, BAHCC1, BAIAP2, BAZ2A, BLTP1, BLVRB, C5, CA4, CACNA1D, CACNG4, CACNG5, CAPN6, CARMIL1, CASC3, CAV1, CAV2, CCDC106,
CCDC30, CCHCR1, CCL5, CCR9, CD63, CEP72, CEP76, CEP85, CERS4, CHMP1B, CHPF2, CHRNA4, CIB2, CLCNKB, CLDN7, CLEC4A, CLEC4M, CLIP3, CLN8, CMAS, CNPY2, COG5, COPZ2, CPD, CREB3L1,
CTDSP2, CUL4A, CYP2A6, CYP2A7, DDIT4, DDX31, DICER1, DKK3, DLEC1, DNAH17, DNAH6, DNAI2, DTNA, DUSP6, DUT, EHMT1, EIF2B3, FAM149B1, FBXO9, FDFT1, FOXN3, GCLC, GMCL1, GPATCH1, GRAMD1B,
HAS1, HAVCR1, HBB, HCN2, HDAC6, HIGD1B, HLF, HNRNPA3, HNRNPAB, HSD17B11, HTR5A, IFI44L, IGKC, IKZF1, IL22RA1, ILK, INTS3, ITGB3BP, ITPR1, JPT2, KCNMA1, KDM4B, KIF2C, KIF5C, LAMB4,
LEPR, LRRC14, MPIG6B, NALF1, NEU2, NPRL3, NUDT21, OAT, OR2B2, PAX4, PCGF2, PDIA3, PLCE1, PNMA2, POU4F2, PRKX, PRPF18, RAC2, RAD51C, REEP5, SH3BP5, SLC19A4P, SLC27A3, SORBS3, SYK,
TAF4, TBC1D1, TBC1D31, TMEM106C, TNPO2, VAV3, WASHC3, WASHC4, WSB1, ZNF329, ZNF83

Down-regulated or lower (47):
- GFPT1 (glutamine--fructose-6-phosphate transaminase 1)
- GALR3 (galanin receptor 3)
- SIKE1 (suppressor of IKBKE 1)
- MCOLN1 (mucolipin TRP cation channel 1)
- HSPA1A (heat shock protein family A (Hsp70) member 1A)
- HRH3 (histamine receptor H3)
- PLXNA1 (plexin A1)
- CDC16 (cell division cycle 16)
- NR1H2 (nuclear receptor subfamily 1 group H member 2)
- BTN3A1 (butyrophilin subfamily 3 member A1)
- ARHGAP25 (Rho GTPase activating protein 25)
- ACHE (acetylcholinesterase (Yt blood group))
- OXCT1 (3-oxoacid CoA-transferase 1)
- ABCC6 (ATP binding cassette subfamily C member 6)
- RFX1 (regulatory factor X1)
- COPB2 (coat protein complex I subunit beta 2)
- NCK2 (NCK adaptor protein 2)
- EDA2R (ectodysplasin A2 receptor)
- AMOT (angiomotin)
- FASTKD1 (FASTK mitochondrial RNA regulator 1)
- AMPD2 (adenosine monophosphate deaminase 2)
- ATF7IP (activating transcription factor 7 interacting protein)
- MAMLD1 (mastermind like domain containing 1)
- CALCRL (calcitonin receptor like receptor)
- COMMD8 (COMM domain containing 8)
- CORO1A (coronin 1A)
- PCM1 (pericentriolar material 1)
- CYP2A7P1 (cytochrome P450 family 2 subfamily A member 7 pseudogene 1)
- C2CD2 (C2 calcium dependent domain containing 2)
- CYB5B (cytochrome b5 type B)
- POP4 (POP4 ribonuclease P/MRP subunit)
- DLK2 (delta like non-canonical Notch ligand 2)
- CYP1A1 (cytochrome P450 family 1 subfamily A member 1)
- CAPZB (capping actin protein of muscle Z-line subunit beta)
- MMP1 (matrix metallopeptidase 1)
- GRK3 (G protein-coupled receptor kinase 3)
- CA9 (carbonic anhydrase 9)
- RPL39L (ribosomal protein L39 like)
- C9 (complement C9)
- SHB (SH2 domain containing adaptor protein B)
- SLC3A2 (solute carrier family 3 member 2)
- SPINK2 (serine peptidase inhibitor Kazal type 2)
- CD7 (CD7 molecule)
- CIAO3 (cytosolic iron-sulfur assembly component 3)
- PKLR (pyruvate kinase L/R)
- CALM3 (calmodulin 3)
- RPL18 (ribosomal protein L18)
